# CPC016 A375 6H-wortmannin-10.0

Organism: Homo sapiens
Source: Enrichr library LINCS L1000 Chem Pert
Set type: genes differentially expressed after treatment with a drug or compound
Resource: https://clue.io/

Up-regulated or higher (68):
- CLEC4M (C-type lectin domain family 4 member M)
- WSB1 (WD repeat and SOCS box containing 1)
- EPHA3 (EPH receptor A3)
- ELAVL1 (ELAV like RNA binding protein 1)
- DMWD (DM1 locus, WD repeat containing)
- HSD17B11 (hydroxysteroid 17-beta dehydrogenase 11)
- GUF1 (GTP binding elongation factor GUF1)
- CHRNG (cholinergic receptor nicotinic gamma subunit)
- TCERG1 (transcription elongation regulator 1)
- GJB3 (gap junction protein beta 3)
- CYP51A1 (cytochrome P450 family 51 subfamily A member 1)
- CAV2 (caveolin 2)
- TRPM3 (transient receptor potential cation channel subfamily M member 3)
- ARID5B (AT-rich interaction domain 5B)
- TGFB2 (transforming growth factor beta 2)
- TMCO1 (transmembrane and coiled-coil domains 1)
- EPS8 (EGFR pathway substrate 8, signaling adaptor)
- NR3C1 (nuclear receptor subfamily 3 group C member 1)
- VAV3 (vav guanine nucleotide exchange factor 3)
- ARHGEF15 (Rho guanine nucleotide exchange factor 15)
- ANKMY1 (ankyrin repeat and MYND domain containing 1)
- TLL2 (tolloid like 2)
- ITGB3 (integrin subunit beta 3)
- NR2F6 (nuclear receptor subfamily 2 group F member 6)
- ATP2C1 (ATPase secretory pathway Ca2+ transporting 1)
- SYK (spleen associated tyrosine kinase)
- IL17RC (interleukin 17 receptor C)
- CLDN15 (claudin 15)
- DKK3 (dickkopf Wnt signaling pathway inhibitor 3)
- BCL2L10 (BCL2 like 10)
- NR0B2 (nuclear receptor subfamily 0 group B member 2)
- CD47 (CD47 molecule)
- PMP22 (peripheral myelin protein 22)
- NR0B1 (nuclear receptor subfamily 0 group B member 1)
- PTK2B (protein tyrosine kinase 2 beta)
- SMC1A (structural maintenance of chromosomes 1A)
- ATF2 (activating transcription factor 2)
- APBA1 (amyloid beta precursor protein binding family A member 1)
- ART1 (ADP-ribosyltransferase 1)
- DDX4 (DEAD-box helicase 4)
- ARIH1 (ariadne RBR E3 ubiquitin protein ligase 1)
- ADD1 (adducin 1)
- ATXN10 (ataxin 10)
- ATP1A1 (ATPase Na+/K+ transporting subunit alpha 1)
- GOLGA2 (golgin A2)
- DDR2 (discoidin domain receptor tyrosine kinase 2)
- EPOR (erythropoietin receptor)
- CNMD (chondromodulin)
- EIF1AX (eukaryotic translation initiation factor 1A X-linked)
- ARHGEF16 (Rho guanine nucleotide exchange factor 16)
- CAV1 (caveolin 1)
- KLHL11 (kelch like family member 11)
- TANC2 (tetratricopeptide repeat, ankyrin repeat and coiled-coil containing 2)
- APPBP2 (amyloid beta precursor protein binding protein 2)
- SYNGR3 (synaptogyrin 3)
- CAPN10 (calpain 10)
- CCND1 (cyclin D1)
- NPBWR2 (neuropeptides B and W receptor 2)
- ADAM11 (ADAM metallopeptidase domain 11)
- SLC14A2 (solute carrier family 14 member 2)
- PMM2 (phosphomannomutase 2)
- CCDC22 (CCC complex scaffolding subunit CCDC22)
- ITGBL1 (integrin subunit beta like 1)
- ADSL (adenylosuccinate lyase)
- NOSIP (nitric oxide synthase interacting protein)
- BMP10 (bone morphogenetic protein 10)
- BRS3 (bombesin receptor subtype 3)
- AQP1 (aquaporin 1 (Colton blood group))

Down-regulated or lower (42):
PDLIM1, POLG2, HSPH1, ABCC6, CPSF7, CPNE3, ACSL5, TADA3, HTR2C, ATP8B2, PARM1, IL17RC, OR2W1, RASA1, SMYD3, CTNNA1, LINC01565, CCZ1, ZNF586, NFIB, SPINK2, H2BC8, HTR3A, CHST3, AGGF1,
ABCC8, BIRC3, FIRRM, DSG2, ETF1, BNIP3, KLHL21, MELK, EED, BTD, HAUS7, POP4, CPOX, NPAS2, ATP6V0C, CD59, DFFB
